Organism: Homo sapiens
Source: Enrichr library LINCS L1000 Chem Pert
Set type: genes differentially expressed after treatment with a drug or compound
Resource: https://clue.io/

Up-regulated or higher (76):
- ACTG1 (actin gamma 1)
- ADA (adenosine deaminase)
- ADIPOR2 (adiponectin receptor 2)
- ADRA1A (adrenoceptor alpha 1A)
- AJAP1 (adherens junctions associated protein 1)
- ALG12 (ALG12 alpha-1,6-mannosyltransferase)
- AP2S1 (adaptor related protein complex 2 subunit sigma 1)
- ARHGAP33 (Rho GTPase activating protein 33)
- ARHGEF10 (Rho guanine nucleotide exchange factor 10)
- ATF4 (activating transcription factor 4)
- BHMT2 (betaine--homocysteine S-methyltransferase 2)
- BIRC2 (baculoviral IAP repeat containing 2)
- CA4 (carbonic anhydrase 4)
- CACNG5 (calcium voltage-gated channel auxiliary subunit gamma 5)
- CAMK2G (calcium/calmodulin dependent protein kinase II gamma)
- CAPN10 (calpain 10)
- CASC3 (CASC3 exon junction complex subunit)
- CCR6 (C-C motif chemokine receptor 6)
- CHRNG (cholinergic receptor nicotinic gamma subunit)
- COL1A1 (collagen type I alpha 1 chain)
- COPS8 (COP9 signalosome subunit 8)
- CPN2 (carboxypeptidase N subunit 2)
- CRLF1 (cytokine receptor like factor 1)
- DACT1 (dishevelled binding antagonist of beta catenin 1)
- DCSTAMP (dendrocyte expressed seven transmembrane protein)
- DENR (density regulated re-initiation and release factor)
- DIAPH1 (diaphanous related formin 1)
- DNAH6 (dynein axonemal heavy chain 6)
- DSP (desmoplakin)
- DTX2 (deltex E3 ubiquitin ligase 2)
- E2F2 (E2F transcription factor 2)
- EHD2 (EH domain containing 2)
- ELAC2 (elaC ribonuclease Z 2)
- ELK4 (ETS transcription factor ELK4)
- FASTKD2 (FASTK mitochondrial RNA regulator 2)
- FERMT2 (FERM domain containing kindlin 2)
- FRS2 (fibroblast growth factor receptor substrate 2)
- FXN (frataxin)
- GPER1 (G protein-coupled estrogen receptor 1)
- H2BC8 (H2B clustered histone 8)
- HBB (hemoglobin subunit beta)
- HDAC6 (histone deacetylase 6)
- HSPA13 (heat shock protein family A (Hsp70) member 13)
- IFNA14 (interferon alpha 14)
- IFNGR1 (interferon gamma receptor 1)
- IFNW1 (interferon omega 1)
- IGHM (immunoglobulin heavy constant mu)
- IGSF9B (immunoglobulin superfamily member 9B)
- INPP5D (inositol polyphosphate-5-phosphatase D)
- ITIH4 (inter-alpha-trypsin inhibitor heavy chain 4)
- KIF18B (kinesin family member 18B)
- KLHL9 (kelch like family member 9)
- KLK3 (kallikrein related peptidase 3)
- KRT10 (keratin 10)
- LDB1 (LIM domain binding 1)
- MOCS2 (molybdenum cofactor synthesis 2)
- MTCL1 (microtubule crosslinking factor 1)
- NFKBIB (NFKB inhibitor beta)
- NIPSNAP1 (nipsnap homolog 1)
- NPHP4 (nephrocystin 4)
- NR4A2 (nuclear receptor subfamily 4 group A member 2)
- NRF1 (nuclear respiratory factor 1)
- NTRK2 (neurotrophic receptor tyrosine kinase 2)
- PKP3 (plakophilin 3)
- PLEKHH3 (pleckstrin homology, MyTH4 and FERM domain containing H3)
- POU5F1P4 (POU class 5 homeobox 1 pseudogene 4)
- PRDM5 (PR/SET domain 5)
- PSMD9 (proteasome 26S subunit, non-ATPase 9)
- PTGES (prostaglandin E synthase)
- PTK2B (protein tyrosine kinase 2 beta)
- PTMA (prothymosin alpha)
- SPACA9 (sperm acrosome associated 9)
- SPAG7 (sperm associated antigen 7)
- STK10 (serine/threonine kinase 10)
- TP53BP1 (tumor protein p53 binding protein 1)
- TRIM13 (tripartite motif containing 13)

Down-regulated or lower (47):
HSPH1 MELK HEY1 TXNL4B FAT1 CEP104 ASS1 ELP5 ACKR4 IGFBP1 HOMER2 COBLL1 EP400 CCNF BZW1 RAI14 ADH5 DAG1 COX7C DRAP1 STK25 APBB2 ATP9A ATP6V0E1 AQP1
REX1BD CACNA1I CMPK1 DNAH3 RTN2 CHI3L1 TNIP1 BSPRY CPA2 IGHM EED GNAI3 DTX3 CANT1 NALF2 WNT6 ATF6 NRIP1 HLA-DRA LPGAT1 CRYZL1 CPNE3

Gene set: CPC014 HA1E 6H-wortmannin-10.0
